Paraquat Dichloride-650 uM in DMSO-Rat-Primary rat hepatocytes-0.67d
Rattus norvegicus, Enrichr library DrugMatrix

Set type: genes differentially expressed in rat or human cells and tissues after a compound
Resource: https://ntp.niehs.nih.gov/drugmatrix/

Up-regulated or higher (305):
A2m, Abcb11, Abcf1, Abhd2, Acy1, Adh1c, Adm, Adprs, Ahcy, Alb, Anpep, Anxa5, Ap1ar, Apoa1, Apoe, Arfgap3, Arfrp1, Arih1, Arl8a, Armcx3, Atf3, Atp5mc3, Atp6ap2, Atp6v0b, Atp6v1c1,
Atp6v1f, Atp6v1h, Bag2, Banf1, Bri3, Btg2, Bzw1, C17h6orf62-ps1, C18h18orf32, C1qbp, Cad, Casp4, Cav1, Ccdc47, Ccdc86, Ccng1, Ccnl1, Cd63, Cdc42, Cdkn1a, Cdv3l1, Cisd1, Cisd3, Clcc1, Cnppd1,
Cnpy3, Copa, Cops4, Cox5a, Csde1, Ctsl, Cul3, Cuta, Cxcl9, Cyp26b1, Cyp2c6, Dclre1a, Ddi2, Ddx24, Degs1, Dennd5a, Depp1, Dnajb9, Dnase2b, Dnlz, Dohh, Dot1l, Dph3, Dsp, Dynll2,
Egln1, Eif2s1, Eif2s2, Eif3g, Eif4ebp1, Emc10, Enc1, Entpd4, Epcam, Ero1a, Etf1, Fabp1, Fads3, Fam76a, Fam98a, Fat1, Fbxo6, Fbxo7, Fcf1, Fetub, Fkbp1a, Flna, Furin, G0s2, Gadd45a,
Gar1, Gars1, Gbe1, Gc, Glmp, Gpnmb, Grn, Gtpbp2, Guk1, H1f0, Hadhb, Hbs1l, Higd1a, Hikeshi, Hip1r, Hrg, Hsd17b2, Hspb8, Iars1, Ipo7, Isg20l1, Itih3, Jtb, Klf4, Lamp1,
Lamtor1, Laptm4b, Lars1, Lcn2, Ldha, Lgals3, Litaf, Lmbrd1, LOC100912041, Lrrfip2, Lsm14a, Lyar, Lyrm1, Manba, Manf, Map2k1, Mat2b, Med25, Mgat4b, Micos10, Mif, Mrfap1, Mrpl9, Mrps18b, Mrto4,
Mthfd1l, Mthfd2, Myh9, Naxd, Ndrg1, Nedd8, Ninj1, Nit1, Nme2, Nob1, Npc2, Nploc4, Npm1, Nsun2, Nupr1, Nxt1, Odc1, Orai1, Oser1, Osgin1, Ostf1, Otud4, Oxa1l, P4ha2, P4hb,
Paox, Pck1, Pdgfa, Pdk1, Pdrg1, Pelo, Pfdn1, Pgam1, Pgk1, Phb2, Phlda3, Pitrm1, Plg, Plin3, Plk2, Pmm2, Pmpca, Pole4, Polr1h, Ppp1r3c, Prps1, Psmb3, Psmb7, Psmc1, Psmc4,
Psmd2, Psmd3, Psmd4, Pttg1ip, Puf60, Rab11a, Rab11fip5, Rab24, Rack1, RGD1563521, RGD1565157, Rheb, Rnf10, Rnf217, Rnh1, Rnps1, Rpf2, Rpl10a, Rpl12, Rpl23, Rpl39, Rpl6, Rps10, Rps15, Rps19,
Rps20, Rsad2, Samm50, Sars1, Sc5d, Scamp4, Sdf2l1, Sdhb, Sec11c, Sec22b, Sec23b, Serpina3c, Serpina3m, Serpina3n, Serping1, Sertad1, Sf3b2, Shmt2, Slc16a3, Slc16a6, Slc17a5, Slc19a2, Slc22a1, Slc25a33, Slc2a1,
Slc3a2, Smox, Snx3, Snx5, Spp2, Srm, Srp72, Srxn1, Ssx2ip, Stbd1, Stk10, Sult1e1, Taldo1, Tatdn2, Tceal9, Tecpr1, Tfrc, Tgm2, Timm13, Tln1, Tmed10, Tmem256, Tollip, Tpp1, Tprg1l,
Trip10, Trnt1, Tsen15, Tsku, Tubb4b, Txn1, Uap1l1, Ube2g2, Ube2j1, Ube2z, Ubl4a, Ubr4, Ufsp2, UGT1A6, Usp5, Vdac2, Vegfa, Vps11, Vps36, Vtn, Wbp2, Wdfy1, Wdr12, Wdr54, Wtap,
Yae1, Yipf5, Zfp219, Zfp330, Zfp36l2

Down-regulated or lower (295):
HSD3B, Cnn3, Eci3, Pfdn2, Ndufa3, Snw1, Tomm20, Bmp1, Tardbp, Esd, Slc48a1, Mgat1, Nr1h3, Psmb10, Pecr, Psmb2, Mtpn, Tagln2, Clu, LOC685548, Ndufs2, Mal2, LOC120101643, Itgb1, LOC120102456,
Lurap1l, Gnpnat1, Nptn, Uqcrh, Sarnp, Hsbp1, Ppp2cb, Rhoc, Nipsnap3a, Mrpl16, Lamp2, Glul, Psma4, Atp5mc1, Vmp1, Prdx1, Baat, Selenoh, Nifk, Tacr1, Cp, Churc1, Echdc1, Hspe1, Vdac3,
Selenof, Tpt1, Hmga2, RGD1564906, Asgr1, Arf4, Tsen34, Psme2, Cd1d1, Ube2b, Tmem176a, Os9, Calm2, Cyp51, Auh, Rps7-ps20, Shfl, Havcr1, Btbd2, Slc39a4, Cxcl16, Hnrnpk, Selenbp1, Nipsnap1, Rps3a,
Decr1, Dio3, Itm2c, Lsr, Pnp, Ran, Cideb, Canx, Rarres2, Ndufb7, Csrp1, Stmn1, Prdx2, Apoa2, Hmox1, S100a10, Rras, Gstp1, Agrn, Rps8, Rps11, Akr7a3, Acadl, Pon2, Ythdf3,
Paics, Slc22a18, Mpnd, Hspa5, Ccl2, Sod2, Ndufb10, Calm3, Lyplal1, Tsc22d1, Abcc2, Tmem223, Ctsc, Ephx1, Acadvl, Hnrnpm, Cdh17, Cct2, Atp5f1d, Popdc2, Rpl35a, Lamtor2, Khk, Irf1, Cpb2,
Trak2, Wfdc2, C3, Hnrnpa1, Rpsa, Tm4sf4, Tmed2, Vps29, Cnp, Mfge8, Creld2, RGD1561181, Copz1, Glyatl2, Sox4, Sorbs2, Sdf4, Rbp1, Snrpel1, Osbpl9, Cxcl1, LOC100910973, Pgrmc1, Tgoln2, Wdr11,
Mpc1, Aldh3a2, Selenow, Cldnd1, Reep6, Sult1a1, Nptxr, Park7, Cfi, Rnf130, Gstm1, Gsta3, Eef1g, Hsd17b6, Atp5f1a, Tceal8, Papola, Akr1a1, Ybx1, Hmgn1, Cxcl11, Pabir1, Adi1, Plbd2, Pip4p2, Bag3,
Son, Cr1l, Snrpb, Cxxc5, Pts, Tbca, Anp32a, Hmgn3, Pcbp1, Tram1, Nudc, Clta, Arhgap8, Mxd4, F5, Prelid1, Sub1, Ebpl, Ndfip1, Serpina10, Ugdh, Mrpl18, Pkdcc, Atp5f1c, Prdx4,
Serpinb9, Tagln, Rnls, Bcap31, Palm2akap2, Gypc, Mrps12, Ak3, Nlgn2, Ctnnal1, Zc3h15-ps3, Urod, Cfl1, G3bp2, Psme1, Psmb9, Ilk, Dram2, Enpp3, Smad5, Washc3, Cdc50a, Ptgr1, F10, Chordc1,
Ybx3, Tuba1b, Cdh1, Ugt2b15, Cib1, Rnase4, Bkgd, Dnaja2, Gda, Myadm, Pkp2, Rpl32, Nrep, Psmb4, Cyp2c22, Rbis, Psma6, Rps5, Cyb5a, Stard10, C1s, Urah, Mrps35, Rpl29, C9,
Ang, Cpne3, Adora3, Copb2, Oas1k, Atp5mf, Fth1, Dstn, Apoc1, Slc40a1, Perp, Mgst1, Gsta2, Memo1, Amfr, Wbp1l, Alcam, Rbbp7, Nqo1, Krcc1, Zfp36l1, Glod5, Fbxw5, Sqor, Mrpl32,
Acaa2, Kcna2, Vps25, Tmem205, Tcp1, Ywhah, Arl6ip5, Rbm3, Rps17, Gclm, Adtrp, Atp5pb, Ndufb5, Cd276, Gnb1, Creg1, Pbld1, Ubl3, As3mt
